sulfachlorpyridazine-4326
Homo sapiens, Harmonizome dataset CMAP Signatures of Differentially Expressed Genes for Small Molecules

Set type: small molecule perturbation
Association: gene-small molecule associations by differential expression of gene following small molecule perturbation
Measurement: gene expression by microarray

Increased expression (98):
ACSBG1, ADAM28, ADAMTSL4, AGPAT3, AK5, AMACR, ANKH, APPBP2, AQP6, ARTN, CD33, CFLAR, CHRNB1, CLEC4E, COL11A1, CPZ, CRTC1, DCAF1, DGCR8, DNAJB12, DPY19L1P1, EMILIN2, ENOX1, ESR1, EZR,
FAM149B1, FBXO21, FBXO22, FHL3, FLT1, GABRB2, GADD45GIP1, GPER1, GSK3A, GSTT4, GYPC, HEMK1, HIP1, HNMT, HPX, HRK, IL32, ING2, JAK3, KCNG1, KDR, KLF12, KRAS, LCOR, LINC00216,
LOC390998, LTB4R, LUZP4, MAP3K1, MLLT10, MYRIP, NDUFAF5, NEUROD4, NFX1, NHERF2, OLFM1, OLFML2B, PACC1, PAWR, PCDHGA9, PLA2G2A, PLA2R1, PMS2P3, POU2F3, PTPRR, RAB3GAP2, RANBP1, RAP1GAP, RARA, RASSF4,
RNF122, RRH, SARM1, SERPINA1, SLC11A1, SLC25A30, SLC2A1, SMC1A, SMPD1, SPPL2B, ST3GAL5, TBC1D30, TBC1D8, TNPO2, TPSAB1, TRO, TSC2, USP46, VAPB, VDR, ZBTB20, ZNF550, ZZEF1

Decreased expression (97):
ACADS, ACTC1, AGMAT, ARHGEF1, ARSA, ATAT1, BET1L, BEX1, C11orf68, CA9, CCDC177, CD101, CD53, CDC42EP1, CDK3, CFAP45, CHRDL1, CNGB3, CNOT3, CORT, CRMP1, CRYBA2, CSF1R, CYP39A1, DOC2A,
DUSP8, EPN1, EVPL, FAM110B, FKBP5, FKBP8, FLJ21369, FLT4, GMIP, GPR21, H2AC14, HERC3, IL17RB, IL2, IL24, IPO8, KDM5C, KLHL36, LHPP, LSM14B, LY6G5C, LY86, LYRM9, MAPK3, MCMBP,
MID1IP1, MLC1, MRNIP, MTNAP1, MUC3B, MYO1F, MYOZ3, NID2, NPFFR1, NTSR1, NUDT13, OCLN, PARP3, PAX9, PDE8B, PICK1, PID1, PLA2G1B, PLXNB3, POLL, PPDPF, PTGS2, RNF126P1, RPRM, S1PR1,
SETD1A, SLC5A2, SLC5A5, SLN, SMAD7, SMPDL3B, SYNGR3, TAB1, TBX19, TLN1, TNFSF12, TNFSF9, TRAIP, TRMT44, TSC22D4, TUBA4B, ZDHHC14, ZFHX3, ZNF222, ZNF711, ZNF749, ZYX
